# 14d FFB

Organism: Rattus norvegicus
Source: Enrichr library TG GATES 2020
Set type: genes differentially expressed in rat or human cells and tissues after a compound
Resource: https://toxico.nibiohn.go.jp/english/

Genes (1760):
2610008E11Rikl, 6430548M08Rikl, Aadac, Aarsd1, Aass, Abat, Abca1, Abca4, Abca5, Abca8a, Abcc2, Abcc8, Abcg1, Abcg2, Abcg5, Abcg8, Abhd1, Abhd11, Abhd12, Abhd15, Abhd16a, Abhd2, Abhd3, Abhd4, Abhd5,
Abhd6, Abi3bp, Ablim1, Ablim3, Abtb3, Acaa2, Acaca, Acacb, Acad10, Acad11, Acadl, Acadm, Acads, Acadsb, Acadvl, Acat1, Acat2, Dap, Acbd4, Acbd6, Acmsd, Aco1, Aco2, Acot1, Acot12,
Acot2, Acot3, Acot4, Acot7, Acot8, Acot9, Acox2, Acp3, Acsf2, Acsf3, Acsl3, Acsl4, Acsm2, Acsm3, Acyp2, Adam15, Adam22, Adamts9, Adck5, Adcy10, Adgra3, Adgrf5, Adgrl4, Adgrv1, Adh1c,
Adh4, Adh7, Adig, Adipor2, Adpgk, Adprm, Adra1b, Adra1d, Adsl, Adss1, Adtrp, Afg2b, Afg3l2, Agmat, Agpat3, Agtr1a, Agxt, Ahctf1, Ahsa1, Aif1, Aifm2, Aig1, Ak6, Akap7, Akr1b1,
Akr1b7, Akr1c1, Akr1c14, Akr1c3l1, Akr1d1, Akr7a3, Alcam, Aldh1a1, Aldh1b1, Aldh1l1, Aldh1l2, Aldh2, Aldh3a2, Aldh5a1, Aldoa, Alg12, Alg8, Alg9, Alpl, Amacr, Amigo3, Amotl2, Amy1, Ang, Angptl2,
Angptl3, Angptl4, Ankh, Ankrd27, Ankrd28, Antxr2, Anxa3, Anxa7, Dao, Aoc1, Aopep, Ap1s2, Ap3m1, Apbb1ip, Apcs, Apeh, Apex1, Apip, Apmap, Apoa1, Apoa2, Apoa4, Apoa5, Apoc2, Apoc3, Apoc4,
Apom, Apon, APOO-PS, Apool, Appl1, Aqp1, Aqp3, Aqp7, Aqp8, Aqp9, Arap1, Arfgap3, Por, Arhgap12, Arhgap26, Arhgef19, Arhgef28, Arl14ep, Armc9, Arpc1b, Arpp19, Arrb2, Arsb, Asah1, Asb5,
Asf1a, Asgr1, Asgr2, Asl, Asns, Asph, Ass1, Atf5, Atf7ip, Atg10, Atg12, Atoh8, Atox1, Atp11c, Atp2a2, Atp2b2, Atp5if1, Atp9a, Atxn7l1, Avpr1a, Awat1, Axl, B2m, B3gnt2, B4galt1,
B4galt5, Baat, Bambi, Baz1a, Bbox1, Bbs2, Bche, Bcl2l14, Bcl3, Bcl6b, Bdp1, Bfar, Bgn, Bloc1s6, Bmf, Bmp5, Bmp8a, Bnip3, Bola3, Bphl, Brcc3-ps7, Brix1, Btbd1, Btbd10, Bud23,
C11h21orf91, C12h12orf43, C13h2orf76, C18h5orf63, C1galt1c1, C1h19orf12, C1qa, C1qb, C1qbp, C1qc, C1rl, C1S1, C20h6orf136, C2cd2, C2cd2l, C2h3orf80, C2h4orf46, C4bpa, C4bpb, C5l1, C7h19orf25, C8a, C8b, C8g, C8h11orf65,
Ca2, Ca3, Ca5a, Cabcoco1, Cacna2d3, Cacybp, Cadm1, Cadps2, Calr3, Camk2d, Capg, Caprin1, Cav2, Cavin2, Cblb, Cbx1, Ccdc28b, Ccdc62, Ccdc66, Ccdc80, Ccdc86, Ccdc90b, Ccl26, Ccl5, Ccl6,
Ccl9, Ccnb1, Ccnd1, Ccnd2, Ccnd3, Ccno, Cct2, Cct3, Cct4, Cct5, Cct6a, Cct8, Cd14, Cd1d1, Cd200r1, Cd300a, Cd46, Cd47, Cd48, Cd53, Cd5l, Cd8a, Cdc23, Cdc27, Cdc42ep1,
Cdc50b, Cdh2, Cdk2ap2, Cdkl2, Cds1, Ceacam1, Cebpg, Cela1, Cep70, Ces1c, Ces1e, Cetn2, Cfap298, Cfh, Cfi, Cfl2, Cflar, Chchd10, Chchd3, Chchd5, Chchd6, Chchd7, Chek1, Chic1, Ckb, Chkb,
Chmp4c, Chrna2, Ciao2b, Cidea, Cideb, Cimap1b, Cipc, Ciroz, Cited2, Ciz1, Cklf, Clcn6, Cldn10, Cldn14, Cldn25, Cldn3, Clec4a1, Clec4a3, Clec4f, Clec9a, Clmb, Cln3, Cln8, Clpp, Colq,
Clstn3, Cltb, Cluh, Clybl, Cmbl, Cmss1, Cmtm6, Cmtm8, Cmya5, Cndp1, Cnpl, Cnpy4, Coa5, Col18a1, Col1a2, Col3a1, Col4a5, Col5a2, Col6a3, Commd6, Comtd1, Copg1, Cops5, Cops7a, Cops9,
Coq10a, Coq2, Coq3, Coq5, Coq7, Coq8a, Coro1a, Coro2a, Cotl1, Cox14, Cox15, Cpb2, Cpn1, Cpne8, Cpsf3, Cpsf6, Cpt1a, Cpt1b, Cpt2, Cr1l, Crat, Creb3, Creb3l3, Creld2, Crem,
Crip1, Crip2, Cript, Crot, Crtac1, Cry1, Crybg2, Cryl1, Crym, Csf1r, Csrnp1, Csrp1, Ctdsp2, Ctf1, Cth, Ctnnbip1, Ctps1, Ctps2, Ctsc, Ctsd, Ctse, Cttn, Cxcl1, Cxcl12, Cxhxorf38,
Cxxc1, Cybb, Cyc1, Cyfip2, Cygb, Cyp17a1, Cyp1a2, Cyp20a1, Cyp2d4, Cyp2f4, Cyp2j3, Cyp2j4, Cyp2t1, Cyp2u1, Cyp39a1, Cyp3a18, Cyp3a23-3a1, Cyp3a9, Cyp4a1, Cyp4a3, Cyp4f1, Cyp4f17, Cyp4f5, Cyp4f6, Cyp51,
Cystm1, Cyth1, Czib, Dab1, Dact2, Dag1, Dapk1, Dbi, Dbr1, Dcaf6, Dctn4, Dcxr, Ddah1, Ddc, Ddhd1, Ddhd2, Ddx18, Ddx19b, Ddx21, Ddx28, Ddx31, Decr1, Decr2, Depdc7, Dgat1,
Dhcr7, Dhdds, Dhfr, Dhrs1, Dhrs4, Dhrs7, Dhtkd1, Dhx58, Diablo, Dimt1, Dio1, Dipk2a, Dixdc1, Dlc1, Dll1, Dmac2l, Dmgdh, Dnajb11, Dnajc12, Dnajc15, Dnajc18, Dnajc3, Dnase1l1, Dnase2b, Dpagt1,
Dph5, Dpp4, Dpp7, Dpt, Dpy19l3, Dpys, Drosha, Dsg2, Dstl1, Dtd1, Dtx4, Duoxa1, Dusp1, Dusp14, Dusp6, Dynll2, Eaf1, Ech1, Echdc1, Eci1, Eci2, Ednra, Ednrb, Eef1akmt1, Eef1e1,
Eeig1, Eepd1, Ehd3, Ehhadh, Eif1ax, Eif2a, Eif2b2, Eif2b3, Eif2s1, Eif3i, Eif4ebp1, Elapor1, Elmod3, Elovl1, Elovl6, Elp6, Emc2, Emc6, Emc8, Eml1, Enc1, Enpp1, Enpp3, Enpp5, Epcam,
Epha3, Epn2, Eppk1, Erc1, Ergic1, Ergic2, Eri2, Ero1b, Esf1, Esm1, Etfdh, Eva1b, Evi2b, Exoc3l2, Exosc3, Exosc4, Ext1, Extl1, F5, Fabp3, Fabp4, Fabp7, Fads1, Fads2, Fads3,
Faf2, Fam111a, Fam13c, Fam149a, Fam151b, FAM177A, Fam180a, Fastkd2, Faxdc2, Fbxl4, Fbxo21, Fbxo30, Fbxo33, Fbxo46, Fcer1g, Fcna, Fcnb, Fdft1, Fdps, Fetub, Fga, Fgf21, Fgfr2, Fgfr3, Fgfr4,
Fgl1, Fgl2, Fgr, Fitm2, Fkbp11, Fkbp3, Flii, Flot2, Flywch2, Fmo1, Fmo3, Fmo4, Fmo5, Fn3k, Fnip1, Folr2, Foxn3, Foxp2, Fpgt, Frmd6, Fsaf1, Ftsj3, Fxyd2, Fyb1, Fzd4,
Fzr1, G0s2, G6pc2, Gaa, Gadd45a, Gale, Gamt, Gar1, Gart, Gas6, Gbp2, Gca, Gcdh, Gcgr, Gchfr, Gcnt2, Gde1, Gfra1, Gfra3, Ggta1, Ghitm, Gin1, Glrx2, Glrx3, Gls2,
Glt1d1, Glyat, Glyctk, Gm2a, GM50478, Gmfb, Gmpr2, Gnai3, Gnat3, Gne, Gngt2, Gnpat, Gnpnat1, Gorab, Gorasp2, Gosr1, Gpam, Gpatch4, Gpc4, Gpcpd1, Gpd2, Gpkow, Gpld1, Gpr108, Gpr146,
Gprasp2, Gprasp3, Gprc5c, Gps1, Gpt2, Gpx2, Gramd2b, Grin2c, Gsap, Gsdmd, Gspt2, Gstm1, Gsta3, Gstm2, Gstm3, Gstp3, Gtf2b, Gtf2h1, Gtf3c3, Gtpbp10, Gucd1, Gucy1a1, Gucy1b2, Gulo, Gusb, Gyg1,
H1f0, H6pd, Haao, Hacl1, Hadha, Hadhb, Hao2, Hck, Hdc, Hdgfl3, Hdhd3, Hebp2, Hectd1, Hes6, Hexim1, Hgd, Hibch, Hinfp, Hipk2, Hlcs, Hmgcl, Hmgcr, Hmgcs1, Hmgcs2, Hnrnpa1,
Hoga1, Homer1, Homer2, Hpf1, Hpgds, Hscb, Hsd11b1, Hsd11b2, Hsd17b10, Hsd17b12, Hsd17b4, Hsd17b6, Hsd3b7, Hsdl2, Hsp90ab1, Hspa4l, Hspb1, Hspd1, Hsph1, Htatip2, Htra1, Hyal3, Hyou1, Iars1, Iars2,
Ica1, Icam2, Icoslg, Ide, Idh3g, Idi1, Idua, Ier2, Ier3, Ifi44l, Ifit3, Ifitm1, Ifitm3, Ift122, Ift25, Ift54, Ift57, Igfals, Igfbp3, Igfbp4, IGHM, Igll2, Ikbip, Il17ra, Il18,
Il18bp, Il1r1, Il1rap, Il2rb, Il33, Immt, Impa2, Impact, Ing1, Inhba, Inhbe, Inmt, Ino80c, Inpp1, Insig2, Ipo11, Ipo4, Ipo5, Ipo7, Irf7, Irf9, IRGM1, Irx1, Islr, Isoc2b,
Isyna1, Itga1, Itga2b, Itgal, Itih1, Itih4, Ivd, Jam2, Jam3, Jcad, Jchain, Josd1, Jpt2, Kat2b, Kcna5, Kcnk5, Kdr, Kgd4, Khk, Kif21a, Klf10, Klf11, Klf2, Klf4, Klhl2,
Klhl22, Klhl25, Klkb1, Klrg1, Kmo, Kng2, Kntc1, Krcc1, Krt19, Krt23, Krt87, Krtcap2, Kti12, L3hypdh, Lactb2, Lama3, Lamc2, Lap3, Laptm5, Large1, Lbhd2, Lcat, Lclat1, Lcnl, Lcp1,
Ldha, Ldhd, Lect2, Lepr, Lgr4, Lhfpl1, Lhx2, Lilra5, Lima1, Lin7a, Lipc, Lipe, Lix1l, Lman1, Lman2l, LOC100910237, LOC100910424, LOC100910973, LOC100912469, LOC102546784, LOC102550606, LOC102552343, LOC102554026, LOC120102855, LOC134484068,
LOC290071, LOC501038, LOC684841, Lonp2, Lox, Loxl2, Lpcat3, Lpgat1, Lpl, Lrat, Lrig1, Lrig3, Lrp3, Lrp5, Lrpprc, Lrrfip1, Lss, Lst1, Ltbp4, Ltc4s, Luc7l1, Ly6e, Ly75, Ly86, Lynx1,
Lypd1, Lyplal1, Lyrm2, Lysmd2, Lyz2, Lztfl1, Mab21l3, Macrod2, Mad1l1, Maf1, Magee1, Magi3, Magt1, Man1a1, Man1a2, Manf, Maob, Map1lc3a, Map2k6, Map7, Mapk1, Mapkapk5, Marcks, Mat1a, Mbd2,
Mbl1, Mcf2l, Mcrip2, Mdfic, Me1, Mecr, Mef2d, Meis1, Meox2, Mest, Metap1d, Mgat1, Mgat2, Mgat4b, Mgll, Micall2, Miga2, Mims2, Mindy1, Mink1, Miox, Mipep, Mlh1, Mlxipl, Mlycd,
Mmachc, Mmd2, Mmp19, Mmp2, Mmp24, Mospd2, Mpc1, Mpc2, Mpeg1, Mplkip, Mppe1, Mrc1, Mrpl16, Mrpl22, Mrpl32, Mrpl35, Mrpl47, Mrpl49, Mrpl50, Mrpl51, Mrpl55, Mrps18b, Mrps2, Mrps33, Mrps34,
Ms4a6a, E2f2, Mt2, Mta3, Mterf2, Mterf4, Mtmr11, Mtmr12, Mttp, Mup4l1, MUP8, Mvd, Mx1, Mx2, Mybbp1a, Myc, Mycbp2, Mycl, Myh7b, Dtnb, Mylk, Myo10, Myo1b, Myo1c, Myo1f,
Myo5b, Myrf, N4bp2, Naa20, Naaa, Nabp1, Naga, Nags, Nap1l1, Nap1l3, Napg, Napsa, Nat8, Nbea, Nbn, Ncapg2, Nceh1, Nckap1l, Ncoa5, Ncoa7, Ndufa3, Ndufaf1, Ndufaf4, Ndufs1, Ndufv3,
Nectin3, Neu2, Nfam1, Nfat5, Nfe2l1, Nfib, Nherf1, Nherf2, Nhlrc2, Niban1, Nif3l1, Nifk, Nim1k, Nip7, Nipal2, Nkain1, Nmd3, Nme2, Nme4, Nmi, Nmt2, Nnmt, Nob1, Nol12, Nol3,
Nol8, Nolc1, Nop58, Nostrin, Nox4, Npas2, Npdc1, Nr1d2, Nr1h2, Nr1i3, Nr2c1, Nr2c2ap, Nr3c1, Nrbp2, Nrep, Nrp1, Nsa2, Nsfl1c, Nsmce1, Nt5c3b, Nt5dc1, Nt5e, Nucb2, Nudt16, Nudt2,
Nudt4, Nup205, Nup43, Nup98, Nupr1, Nutf2, Oaf, Oas1a, Obp3, Ociad2, Ocln, Odc1, Odf2l, Ogdh, Ola1, Olr59, Opn3, Orc3, Orc4, Omd, Osbpl1a, Osgepl1, Ostn, Otub2, Otud6b,
Oxsm, P2ry14, P2ry2, P4hb, Pabpc4, Pah, Paip1, Pak1ip1, Pals2, Pam16, Pank1, Pank2, Papss2, Paqr7, Parl, Parm1, Parp1, Parp14, Parvb, Patj, Pbxip1, Pcdh18, Pck1, Pcp4l1, Pcsk6,
Pctp, Pcyox1, Pdcd4, Pdcd7, Pdcl3, Pde4b, Pdgfra, Pdha1, Pdhx, Pdia3, Pdia5, Pdia6, Pdk4, Pdp2, Pdrg1, Pdss2, Pdxkl1, Pdxp, Pdzrn3, Peli2, Pelo, Per2, Pex11a, Pex16, Pex19,
Pex39, Pfkfb1, Pgam5, Pggt1b, Pgrmc2, Pgs1, Pheta1, Phf19, Phgdh, Phkb, Phlda3, Piezo1, Pik3ap1, Pip4p2, Pitrm1, Pkdcc, Pkhd1l1, Pklr, Pkn1, Pla2g2d, Pla2g4a, Pla2g6, Plaat3, PLAC9A, Plcb1,
Plce1, Plcxd2, Pld4, Plekhb1, Plekhb2, Plekhd1, Plin2, Plin3, Plin5, Plk2, Plpp3, Pm20d1, Pm20d2, Pmepa1, Pmm1, Pno1, Pnp, Pnpla3, Pnpla8, Poglut3, Polb, Polg, Polg2, Polr1d, Polr2e,
Pon2, Pon3, Popdc2, Ppa1, Ppan, Ppcs, Ppia, Ppm1h, Ppm1k, Ppox, Ppp1r14a, Ppp1r15b, Ppp1r21, Ppp1r3b, Ppp1r3d, Ppp2r1b, Ppp2r2d, Ppp2r3a, Ppp3r1, Pradc1, Praf2, Prdx4, Prelid2, Prim1, Prkaa1,
Prkab1, Prkcb, Prkra, Prodh1, Prpsap2, Prrc2a, Prrg4, Prune2, Prxl2b, Psat1, Psma1, Psma2, Psma4, Psma5, Psma6, Psma7, Psmb1, Psmb10, Psmb2, Psmb3, Psmb4, Psmb7, Psmb8, Psmc1, Psmc2,
Psmc3, Psmc4, Psmc5, Psmd1, Psmd12, Psmd13, Psmd14, Psmd2, Psmd3, Psmd4, Psmd6, Psmg2, Psph, Pter, Ptges2, Ptgfrn, Ptgr2, Ptgs1, Pth1r, Ptms, Ptp4a2, Ptpa, Ptprf, Ptprj, Ptprk,
Ptprn2, Pxdn, Pxmp4, Pxylp1, Pycard, Qpct, Qprt, R3hdm2, Rab1b, Rab30, Rab32, Rab38, Rab40b, Rab9a, Rabggtb, Rac2, Rad17, Rad23a, Rai14, Ramp2, Rangrf, Rarres1, Rarres2, Rasgrp2, Rbbp8,
Rbis, Rbl2, Rbm34, Rbp1, Rbp2, Rbp7, Rbpms, Rbpms2, Rcan1, Rcl1, Rcn2, Rcor1, Rdh10, Rdh5, Rdh7, Rexo2, Rfc5, Rgs16, Rgs5, Rhbdf1, Rhof, Rida, Rimkla, Riok2, Riox1,
Riox2, Ripply1, Rnase4, Rnaseh2c, Rnd2, Rnf126, Rnf39, Rnf5, Rnps1, Rogdi, Rom1, Rpf2, Rph3al, Rplp2, Rpp21, Rpp38, Rprm, Rpusd4, Rrbp1, Rrs1, Rsad2, Rt1-ec2, RT1-N3, RT1-S3, Rtca,
Rtn4, Rtn4rl1, Rtn4rl2, Rtp4, Rxrg, S100a10, S100a9, S100g, S1pr1, Sack1h, Samd8, Samm50, Sanbr, Saraf, Sardh, Sars1, Saxo4, Sbk1, Scarb1, Scarb2, Scd, Scfd2, Scn1b, Scnn1b, Scpep1,
Scrn2, Scrn3, Sdc1, Sdc2, Sdc4, Sdf2l1, Sds, Sebox, Sec24d, Sec61a1, Sec63, Sel1l, Selenbp1, Selenop, Selenow, Serf1, Serinc2, Serpina11, Serpina3m, Serpina4, Serpina7, Serpind1, Serpine2, Serpinf2, Setd4,
Sez6, Sfxn1, Sgcb, Sgf29, Sgms1, Sh3bgrl2, Sh3bp4, Sh3d19, Shb, Siae, Sik2, Sik3, Simc1, Skap2, Slbp, Slc10a2, Slc12a2, Slc12a3, Slc13a2, Slc13a3, Slc13a4, Slc15a3, Slc16a1, Slc16a12, Slc16a6,
Slc17a1, Slc17a2, Slc17a3, Slc17a4, Slc18a1, Slc18a2, Slc18b1, Mtx1, Slc1a2, Slc20a2, Slc22a1, Slc22a25, Slc22a3, Slc22a30, Slc22a5, Slc22a8, Slc23a2, Slc24a3, Slc25a10, Slc25a13, Slc25a15, Slc25a20, Slc25a21, Slc25a23, Slc25a38,
Slc25a4, Slc25a42, Slc25a48, Slc26a1, Slc27a1, Slc27a2, Slc27a5, Slc28a2, Slc29a1, Slc2a2, Slc2a5, Slc30a1, Slc30a10, Slc31a1, Slc33a1, Slc35a3, Slc35a4, Slc35b2, Slc37a4, Slc38a10, Slc38a3, Slc39a14, Slc39a8, Slc3a2, Ca1,
Slc41a2, Slc43a1, Slc43a2, Slc44a2, Slc44a4, Slc45a3, Slc46a1, Slc4a1, Slc4a4, Slc60a2a, Slc6a20b, Slc8a1, Slco1a1, Slco1a4, Slco1b2, Slco2b1, Slco4a1, Slfn5, Slpi, Smad7, Smarca2, Smco4, Smim1, Smim20, Smim22,
Smim24, Smo, Smoc1, SMS-PS, Snrnp25, Snx10, Snx21, Sorbs1, Sorbs3, Xdh, Sorl1, Sparc, Spg7, Spin2b, Spink1, Spmip11, Sppl2a, Spsb4, Srd5a1, Srfbp1, Srsf10, Srsf6, Srsf9, Ss18, Ssr3,
Ssr4, Ssu72, Ssx2ip, St13, St3gal1, St6gal1, St6galnac4, Stab2, Stac3, Stambpl1, Stard10, Stard3nl, Stard4, Stard5, Stat3, Steap4, Stip1, Stk24, Stxbp6, Sucla2, Suclg1, Sugct, Sulf2, Sumf2, Sun2,
SUPT3, Surf4, Sybu, Syf2, Synpo, Taf4b, Tango2, Tasor2, Tatdn3, Tbc1d17, Tbc1d2, Tbc1d9, Tbl1xr1, Tceal1, Tcerg1, Tcf21, Tcirg1, Tcn2, TCPM1, Tead1, Tef, Tefm, Tek, Ten1, Tent5c,
Tfam, Tfb2m, Tfcp2, Tfec, Tfpi, Tfpt, Tfrc, Tgfb1, Tgoln2, Thbd, Them4, Them7, Thg1l, Thnsl1, Thoc6, Thrsp, Thumpd3, TIC1, Timcc, Timm10b, Timm17a, Timm21, Timm9, Timp2, Tjp3,
Tkfc, Tlcd1, Tlcd3a, Tlcd4, Tle4, Tm7sf2, Tma16, Tmed9, Tmem106b, Tmem120a, Tmem127, Tmem147, Tmem14c, Tmem160, Tmem163, TMEM170, Tmem176a, Tmem184c, Tmem209, Tmem248, Tmem268, Tmem33, Tmem37, Tmem38b, Tmem97,
Tmsb4x, Tnfaip1, Tnfrsf12a, Tnfrsf1b, Tnfrsf9, Tnfsf13, Tomm5, Topbp1, Tor1aip2, Tor3a, Tpd52, Tpm2, TPRGL, Tprn, Tpst1, Tpst2, Tram1, Trappc4, TRBV29, Trim2, Trim37, Trmt1, Trmt10b, Trmt6, Trpm7,
Trub1, Tsc22d1, Tsfm, Tshz1, Tsku, Tspyl4, Tsr1, Tstd3, Ttc36, Ttc7a, Tusc3, Txlng, Txnip, Txnrd3, Tyk2, Tyro3, Tysnd1, Ube2e3, Ube4b, Ubxn2a, Ubxn8, Ucp3, Ufd1, Ugp2, Ugt2a1,
Ugt2b1, Ugt2b15, Ugt2b34l1, Unc5b, Upf3b, Uqcc1, Uqcrc2, Uri1, Usp10, Usp11, Usp14, Usp3, Usp46, Utp20, Utp25, Vamp7, Vasn, Vav1, Vcl, Vdac2, Vegfb, Vipr1, Vkorc1, Vldlr, Vma12,
Vnn1, Vps13b, Vtn, Vwa8, Wdr13, Wdr18, Wdr3, Wdr45, Wdr48, Wdr75, Wdr89, Wdtc1, Wfdc3, Wipf1, Wipi2, Wsb1, Xcl1, Xiap, Xk, Xkr8, Xpnpep2, Yaf2, Yars1, Yars2, Ypel3,
Ythdf2, Ywhag, Ywhaq-ps1, Zbtb11, Zbtb20, Zbtb21, Zbtb44, Zdhhc13, Zdhhc2, Zdhhc23, Zfand2a, Zfand4, Zfp202, Zfp36l2, Zfp423, Zfp455l1, Zfp518a, Zfp593, Zfp612, Zfp655, Zfp672, Zfp90, Zfyve26, Zkscan1, Zmym1,
Zmynd11, Znrd2, Zpr1, Zranb2, Zranb3, Zscan5b, Zwint
